# alfuzosin

Organism: Homo sapiens
Source: DSigDB
Evidence: expression signature from Connectivity Map microarrays

Up in HL60 cells (3):
CD69, LINC00273, RGS1

Down in PC3 cells (7):
- UBA6 (ubiquitin like modifier activating enzyme 6)
- MMP14 (matrix metallopeptidase 14)
- CHD8 (chromodomain helicase DNA binding protein 8)
- TRIM38 (tripartite motif containing 38)
- MSH6 (mutS homolog 6)
- CHST3 (carbohydrate sulfotransferase 3)
- APP (amyloid beta precursor protein)

Up in PC3 cells (2):
ATXN7L3B, DSC2
